Set: Minodronic-Acid
Species: Homo sapiens
Database: Enrichr library LINCS L1000 Chem Pert Consensus Sigs
Set type: genes differentially expressed after treatment with a drug or compound
Resource: https://maayanlab.cloud/sigcom-lincs/#/Download

Up-regulated or higher (246):
ACTA2, FGFR4, PRSS3, CCNA1, ZBTB16, TLE4, SERPINB2, PLSCR3, TAGLN, SOX10, ATP11B, TSPAN4, SLPI, CRP, TMT1A, NPR3, AKAP8, SCGB1D2, BACH2, RSL1D1, MAP4K4, LPL, TMEM158, STUB1, EPHA3,
AP3S1, CENPU, EFEMP1, ZKSCAN1, OXA1L, ST3GAL5, CCL2, PLAC8, SHC1, AADAC, ADAMTS1, TCF4, IGFBP1, CUX1, CSRP1, GIMAP5, ACTN1, PDLIM1, EAPP, UCK2, ALDH1A2, CTDSPL, FGA, TES, RAB20,
SLC6A15, NMU, CD151, FGG, ME2, GPR18, MYLK, GAS2, PAEP, VNN1, ZBED2, GABRP, PCNA, CCL8, AKR1B10, CDC45, NR2F2, ORM1, POMZP3, FGB, PSMD3, BDH1, PLPP1, CEACAM1, RIOX2,
ADD3, TUBA4A, RAD51C, MT1E, ADSL, VTCN1, LDHB, RNF128, CAST, NUSAP1, GATA6, EHD4, ID1, UBAP2L, PIM1, CRYBG1, PDZD2, CRISPLD2, ACOT9, HPSE, OSBPL1A, SNX10, PCLAF, BSPRY, TM4SF1,
RPS6KA5, EIF2S3, CHN1, LGALS4, FAM13A, CAVIN1, CDC42EP3, IVNS1ABP, CCND2, CTSH, HMGCS2, HDAC6, PTGER3, SIRT3, PTGER4, MAL, ACOT7, NPM3, FKBP5, NEFM, AREG, C4BPB, KLK7, WT1, GNA11,
KLK11, S100A7, CCDC92, SNCA, APOB, COG5, PER2, ACTG2, LIMK2, FILIP1L, KLK8, SERPINE1, TSPAN8, GALC, ODC1, FAIM, OLFML2A, ZNF395, DIPK1A, CASP10, COL3A1, KLK10, TPSB2, DLD, NADK,
PEG3, FLNA, GIMAP4, ITM2A, SMAD4, RTN3, CORO1A, CREB3L2, UBE2S, GPM6A, MCL1, INPP5A, TAGLN2, ERAP2, KLF9, KLF6, MRPS16, S100A10, NDRG2, TSPO, TSEN2, PMM2, IL18, POLG2, CITED1,
LMNA, HIC2, SIDT2, GLUL, AMD1, NBL1, PPL, SPINK1, HSD11B1, LPCAT3, ACAP1, AKR1C3, TDO2, RBM3, CNN1, RAB11FIP1, RAP1GAP2, CDA, PRMT5, ZDHHC11, APOD, EREG, CXCL13, FKBP11, ZWINT,
BIRC3, KLK6, CLIC3, SOX9, ZBTB35, ENO1, DEFB1, GUCY1A1, MAVS, PDCD4, MITF, KLK5, MAP2, NUP88, KRT14, NDRG1, IL1B, LMO4, TYMS, RCAN1, OSBPL9, PPARG, PDLIM3, RBM47, F5,
PEA15, YY1AP1, RERE, ACSM3, ARHGAP15, SCGB2A2, RRM2, C1S, TSPAN7, IMPDH2, KLHL21, TUFT1, ABLIM1, PLS3, VPS37B, FOSL2, TP53I3, HP, MYCN, ILF2, SOWAHC

Down-regulated or lower (247):
TFPI, PHYH, LHPP, LTBP2, PAM, PLPP2, SOSTDC1, ATP2A2, PLTP, HMGB3, COMP, TOX, ZNF423, TFF1, LRP8, GALNT6, ADRB2, TYROBP, ITPR3, CSTA, LYZ, RGS1, PITPNC1, TUBB2B, ENAH,
CCL5, TMBIM6, NCOA3, WDTC1, SPP1, ACOX2, MXRA5, APPBP2, MPDZ, UXS1, IFI27, VAMP1, SERPINA5, DNAJB6, MME, SLC25A14, SLC35G2, GPR137B, MUC5B, SDC4, BPHL, QSOX1, LMO3, PCYOX1, EDEM1,
FADS1, AKR1B1, SLC39A8, THEMIS2, SLC30A1, GREM1, SEL1L3, FBP1, STC2, HMOX1, CTSE, ZNF281, PTPRZ1, CACNA2D2, PLXND1, TCIM, ESR1, ANPEP, MKNK2, FGFR1, ZFP36L1, CD74, TNS3, TENT4A, PLPP3,
EGR1, BRINP1, BCAS3, TP53, ZNF331, DLK1, MAPKAPK2, GOLT1B, DDIT3, TNFAIP3, CYBA, DDX42, COX7A1, GNAS, CXCL8, CEACAM6, SNAP25, PCSK1N, SLIT2, CD58, FCGBP, EDN3, SNX7, PSD3, GDF15,
METRN, NEBL, EDNRB, AKAP12, ANKRD46, TMEM47, DUSP2, ACKR3, RESF1, GFRA1, ASS1, NDNF, IGF2R, NPY1R, LARP6, PAX8, PLXNA1, GOLGA4, SSPN, EEF1A2, RFNG, XPO7, SLC7A5, TEX10, UFM1,
ISG20, RPL36, DCLK1, BMPR1B, PPP2R3A, EFR3A, HLA-DQA1, PLEKHJ1, CTSB, MMP12, CTSD, UCP2, ACVR1, KRT15, CD52, DAB2, HMGA1, PHLDA2, DCPH1, ALDH5A1, ARMCX3, LTBP1, AK1, CTSZ, RPS27L,
PXDN, ZNF580, JADE2, CCDC86, LGR4, POPDC3, EIF2AK3, IL11RA, TFF3, NRCAM, FBN2, AFF1, CXCL2, PRAF2, NAT1, PRSS12, OSBPL10, HSPB7, MMP9, SCD5, TPP1, FUT8, CXCL3, DUSP6, COL6A1,
IKBKE, PARD3, CYP1B1, TCEA1, LAPTM4B, TRIM2, ARMCX2, CALB1, RHOF, CD40, DRAM1, TSPAN13, ATP2A3, MMP1, CYB5R2, ENO2, TNC, GPC4, NINL, SYBU, KDELR3, RDH11, TIMP1, GDF3, ROBO1,
ST6GALNAC2, SATB2, UBXN4, USP10, UGT2B28, IFT20, ABHD6, DSP, OPHN1, MTERF3, HBB, VPREB3, DPY19L4, INSIG1, FTH1, LGMN, CST6, LPCAT1, BCL2A1, EPHX1, IFITM1, KIF5C, CRABP2, SCUBE2, MDK,
HOXB2, CGRRF1, NVL, CRLF1, FGF2, KCNN2, UBE3B, MSX1, MFAP2, PAX5, HSPH1, CENPE, GNG11, GDPD5, WFDC2, PDZRN3, TCTN2, ISG15, STMN2, SLIT3, DHCR24, SLC25A38
